Relugolix_NCI-H2347
Homo sapiens, Harmonizome dataset Tahoe Therapeutics Tahoe 100M Perturbation Atlas

Relugolix perturbation in NCI-H2347 cell line (Tahoe Therapeutics)

Set type: drug perturbation
Association: gene-drug perturbation associations by differential expression of gene following drug perturbation
Measurement: gene expression by RNA-seq

Increased expression (100):
FN1 ITGA2 GAPDH PABPC1 LAMC2 ASPH ELL2 EEF2 MAL2 NAMPT NPM1 NDRG1 DCBLD2 ARRDC3 FTH1 HSPA8 CTSB HSP90AB1 IGFBP3 LDHA ERRFI1 TSC22D2 RPS12 EEF1A1 RACK1
GPRC5A LMO7 DSPP HIF1A BHLHE40 MSN CALR RPS2 UPP1 UBC KRT8 RPS3 POTEF TPM3 CTNNB1 MYO5B ANXA1 HSP90B1 NR3C2 GLS2 ENO1 MKI67 CCNL1 NFKBIZ NCKAP1
ELF3 MYH9 SPTBN1 RPL4 RPL3 ANXA5 NR3C1 TXNIP TACSTD2 ST14 CALM2 CLIP4 DSG2 SEMA3A ANXA2 IL6ST PGK1 IRF6 BNIP3L MACF1 HNRNPA1 EIF3H PLEC APP ERO1A
VEGFA CPNE8 TRIO RAB27B LTA4H KHDRBS3 DST TBL1XR1 CD44 EPS8 TMED2 KRT7 SEMA3B NFKBIA DHX9 LAMC1 MACC1 EGFR UGCG DUSP10 ADAM9 ITGB1 CTNNA1 MDM2 EIF4B

Decreased expression (100):
PTMA, TMSB10, LIMCH1, FTL, ZSWIM6, RRBP1, KDM5B, RPL35A, LPP, WSB1, ACBD3, GOLGA4, RAB7A, ISG15, PDLIM5, TTC3, ARID4B, SEC31A, RBM39, IFI16, SOX4, TMEM263, GNAS, SEC24D, BASP1,
FBXO32, SAMD4A, HLA-B, LMNA, IFITM1, RBM25, RABGEF1, FBXO34, MYO1E, FBXO11, RCOR1, S100A6, CNOT2, COPB1, GOLGB1, IFIH1, AP3B1, LY6E, NUCKS1, PARP14, SRP54, ZBTB20, YWHAB, F3, BLZF1,
NUFIP2, MAP3K13, YY1, HSPA5, CSTB, FUT8, COPB2, RAB2A, INTS6, CTBP2, KMT2C, TOP1, PRRC2C, SP100, FLNB, CCND1, ANKRD17, BDP1, WASF2, IFITM3, RPS29, GFPT1, PIK3C2A, EXT1, NEMF,
LRCH3, MDK, RPL34, MSI2, SACK1A, TPM4, FNIP1, CEP350, IFI27, KMT2A, SCFD1, S100A9, CALM1, KHDRBS1, WARS1, MON2, CALU, TMEM165, ARIH1, RAI14, MARCKS, MX2, COG5, RPS19, KMT2E
